paclitaxel
Homo sapiens, DSigDB

Evidence: expression signature from Connectivity Map microarrays

Down in HL60 cells (3):
- ARF6 (ARF GTPase 6)
- KIZ (kizuna centrosomal protein)
- TMSB4X (thymosin beta 4 X-linked)

Up in HL60 cells (1):
- PRELID3B (PRELI domain containing 3B)

Down in MCF7 cells (8):
- SMAD1 (SMAD family member 1)
- PDCD6 (programmed cell death 6)
- MIR1908 (microRNA 1908)
- DHTKD1 (dehydrogenase E1 and transketolase domain containing 1)
- REL (REL proto-oncogene, NF-kB subunit)
- FADS1 (fatty acid desaturase 1)
- NFIC (nuclear factor I C)
- MARK2 (microtubule affinity regulating kinase 2)

Down in PC3 cells (417):
MIR4691, ELOVL1, WBP2, EXOSC4, H2BC5, JPT1, OCRL, MFN2, SERPIND1, SNORD10, HNRNPC, PRPF4, ATM, EPHX1, FAM86B2, ARF6, TSPO, TSR1, GANAB, PLP2, MED18, PFDN5, POLD2, GRN, NIPSNAP1,
LARP1, FNTB, MRPS16, MRPS18B, DAZAP2, MAD2L1, KDELR1, CAT, RHEB, SRSF1, NDUFV1, METTL13, RER1, POLR2J2, MED8, GRINA, COMMD9, TPM1, STIP1, GPI, SNORA67, POLR2F, DDA1, FKBP4, TOMM34,
SUMO3, CYB561D2, PDCD5, RBM23, BSCL2, LY6E, SNORD84, FOSL1, ATP1A1, USP21, DGUOK, SRC, POLR2J3, MT1X, H2BC12L, H2BC8, IFITM3, POLR2J4, FCF1, TM9SF4, ILF3, PLAU, GDI2, PIH1D1, HGS,
SMARCA2, GSTP1, BRD2, KLHL20, HMG20B, PSMB3, NBPF12, TRIM28, RAD21, BCL2L1, NBPF9, MET, GINS4, S100A13, PPIE, HSP90AB1, MRPS11, BTG1, ATP6AP1, GYS1, MIR3620, GEMIN2, AK2, ACTR5, PIGO,
TXN2, OGDH, SLC1A5, SNORA48, HADHA, ARF3, GSTM4, COPE, MAT2A, NRBP1, PPIF, SEC23A, BRMS1, DYNLRB1, APLP2, LSM7, COPA, FEN1, PEBP1, POLR2I, MCM7, DDX3X, POLR2E, SF3B5, UQCRFS1,
H3-3A, CHURC1-FNTB, KRT19, ZNHIT1, TRBC1, HSPA8, MAP2K4, NPC2, LSM2, BIRC5, GPX1, PPM1G, UPK3BL1, PSMC3, PSMB5, NDUFB8, RPL11, RRM1, TPI1, SLIRP, EEF1A2, CD59, NOX5, TECR, LINC00273,
MED6, CAV2, H2BC4, MCM3, PSMB6, H2BC7, SIVA1, GPKOW, NBPF8, UBAP2L, PRKDC, PRMT1, UBTF, RANGAP1, MRPL23, NT5DC2, IGFBP4, UQCR10, GTF2F1, RBFOX2, RAB2A, DRAP1, PPP2CA, BBLN, IL17RC,
PRSS3, NUCB1, MPZL1, ILF2, DCTN1, EIF4G1, SNORD14D, HES1, EIF4A1, TAGLN2, GNS, MALL, PQBP1, GLUL, AP2M1, USP10, TRAPPC2L, LSM4, TAF12, UBE2G2, TAF9B, TSN, MIF, NDUFA13, H3-3B,
GNL3L, PSEN1, DDX39B, ADRM1, NUDT2, KRT7, PPP2R1A, ZPR1P1, FAM86FP, S100A11, PLEC, GET3, EIF3B, CCNE2, GPS1, MPDU1, CSTF1, RPP14, PRSS2, NBPF14, CDK2, SNW1, NBPF7P, RABAC1, H2BC6,
MIR4738, TANK, DDOST, BCL7B, SKP2, CTSA, PPP2R5D, ADISSP, NUP62, CDK16, PHLDA1, FAM86DP, ABCF2, XPNPEP1, CNOT3, NOSIP, NDUFS8, NCALD, ARF1, FARSA, GCHFR, PXN, MTMR1, IFITM2, CCN1,
ATP6V1G2-DDX39B, TUBB, CARHSP1, PNPLA6, RPS6, BCAP31, RHOC, PARP2, FIBP, PRMT5, NOP16, SNORD14C, DBI, U2AF2, NAPA, PPP1CA, PHB1, SMAD3, SNRPC, GADD45GIP1, GNAI2, NQO1, ATP6V0C, NBPF15, DDAH2,
ZSWIM8, IDH3B, ID1, KRT8, PGD, TSPAN4, TIMM23B, ATP6V1A, CLU, ZYX, TSPAN3, TUBB3, AAMP, H2BC10, EIF4E, YKT6, SRGN, OS9, SLC4A2, CDCA3, EMC1, NEDD8, ALDH7A1, BHLHE40, GAPDH,
CLPTM1, PSAP, KLHDC3, UBE2N, HSPB1, CLTB, LMNB2, SLC25A11, TUBB4B, ACOT2, EXOSC2, P4HB, ADAT1, EIF5A, CST3, NASP, FKBP1A, H2AC18, UBA1, RAD23A, MSH6, MRPS12, FLOT1, CD9, BSG,
AP1S1, MYOF, NELFCD, IGFBP6, EEF1D, MRPL40, PFN1, FARS2, VPS72, MGAT4B, TBCB, POLR2J, IFT27, COL6A2, IMP3, CAPN1, ACOT1, CDK4, NBPF10, UBE2L3, RPL18, NBPF11, SENP3-EIF4A1, MACF1, TPD52L2,
THYN1, POLR1C, RNASEH2A, TIMM23, OAZ2, ACTN1, SHMT2, HPCAL1, ZPR1, PRPF31, TMED2, PI3, RFC5, OTUB1, PRKCSH, UBE2M, SMARCA4, SSRP1, AKAP1, SELENOT, GPX4, ZFPL1, YWHAZ, MSRB2, EMP3,
OAZ1, SPTAN1, ACTR1A, S100A6, CNPY2, ACP1, HMGA1, PRCC, UROD, HNRNPUL2-BSCL2, CALU, POLR3K, B2M, FLNA, SNRNP40, AKAP8L, TMEM109, FAM86C1P, PSMD8, DHPS, DHRS2, H2AC19, NDUFS3, MAP2K2, SLC52A2,
EIF6, EIF2S3, SUMO2, FH, POLD1, FAM86B1, UBE4B, GDE1, ACTB, UQCRC1, ANP32A, MRPL2, SLC29A1, PKM, SERPINH1, YWHAE, NDUFB7

Up in PC3 cells (129):
ACAP2 AKT3 ALMS1 ANKRA2 ANKRD12 APLP2 ARG2 ATP2C1 ATP6V0E1 BTN3A2 BTN3A3 C6orf62 CARMIL1 CCPG1 CDKN1B CDKN1C CDR2 CEP350 CEP76 COX11 COX5B CTH CUL2 CXCL8 DNAAF4-CCPG1
DNAJB9 DNAJC12 EBP EEF1D EEF1E1 EIF4B EIF5B ENO1 EPS15L1 ERAP1 EZR FAM13B FBXO11 FGF13 GGCX GGPS1 GK GPR137B GPSM2 GRSF1 GUK1 H2AX H3-3A HDGFL3 HMGCR
HS3ST3A1 HSP90B1 IER3IP1 IFT74 IK INSIG1 MAGT1 MARCKS MCL1 MRPL52 MTCL2 NFIB NMT2 NPEPPS NR3C2 NUCKS1 PCIF1 PCNX1 PDGFA PDS5B PEX7 PGK1 PLAGL1 PLEKHA5 PLPP1
PMCH PPM1B PRRC2C RAB2A RABGGTB RAD51AP1 RB1 RHEB RPAIN RPL14 RPL27A RPL37A RPL38 RPLP2 RPS10 RPS11 SAP30 SEC14L1 SKI SLC30A1 SLC31A2 SMARCA2 SNORD45A SNORD45B SNORD45C
SNRPE SOCS2 STC1 STIL STRN3 STYK1 SYNC TACC2 TANK TCF3 TFG TFPI TGFB2 TM2D1 TMCO6 TMF1 TRAM1 TRAPPC10 TWF1 TXN UBE2I UBE3B VDAC3 WIPI1 ZBTB10
ZNF165 ZNF184 ZNF226 ZNF814
